Set: CPC020 MCF7 24H-BRD-K94173926-10.0
Species: Homo sapiens
Database: Enrichr library LINCS L1000 Chem Pert
Set type: genes differentially expressed after treatment with a drug or compound
Resource: https://clue.io/

Up-regulated or higher (46):
APOE, PTK2B, CBLL1, PROS1, PPP6R1, B9D2, ERLIN1, ADCYAP1, HEMK1, TRIM13, ADH5, KCNK5, TM9SF1, LIMK1, FBXL12, UBQLN2, USP14, GYG2, ITPK1, CFH, CTRB2, NPM3, PTPN21, DPM2, CYP2R1,
ZWINT, GRM4, ACLY, PKP3, FGA, AAK1, CCL25, NPRL3, CDC14A, ASRGL1, INHBE, SYNRG, CCR9, NPM1, ZWILCH, BCAT2, HSD17B11, PRKAG2, SMYD3, PYY, GRID2

Down-regulated or lower (55):
ACTB, ADAM5, ADCK2, ALDH9A1, ALDOA, ALOX12, ARL1, ASB1, ASIC2, BCL2L1, CAPNS1, CAPRIN1, CASP10, CDC16, CENPA, CES3, CLEC1B, CNOT4, COL5A1, CREBL2, DBN1, DCAKD, DDX5, DEGS1, DNAJC9,
DRAP1, DUSP3, EED, EGFR, EML3, FERMT2, FLJ11292, GPX7, GUCY1A2, HLF, HLTF, JMJD6, KPLCE, LAGE3, LINC01565, LSR, MYL9, NGRN, NR4A2, OXCT1, PHGDH, PTMA, PTPRC, SACK1E, STAT5B,
TGFBR2, TIMM17B, TNFRSF21, UBE2L6, ZC2HC1C
